Set: BRD-K94012289_OSI-027_MCF7_24_h_1.11_um
Species: Homo sapiens
Database: Harmonizome dataset LINCS L1000 CMAP Signatures of Differentially Expressed Genes for Small Molecules
Set type: small molecule perturbation
Association: gene-small molecule associations by differential expression of gene following small molecule perturbation
Measurement: gene expression by L1000 assay

Increased expression (62):
BTG1, MAFB, NOP53, RPL31, SNHG32, RALGDS, IFITM1, DKK3, BCL6, BHLHE40, PIGP, H2AC25, C1RL, ERBB2, SH3BGRL, ZHX2, NBR1, MYC, MXI1, WNT5A, SELENOP, GPR137B, TNS3, 1060P11.3, FOXO4,
ANK3, CAMK2N1, H1-10, H2AC6, PIK3IP1, ABCC3, SLC67A1, IGF1R, IRS2, MTMR11, GRB7, MMP1, CCNG2, BIK, CDK14, PNRC1, TSPAN31, TBC1D9, JUND, LETMD1, ST6GALNAC2, FOXN3, PAN2, VCAN, FBN2,
ZNF91, BEX1, PLCB4, CDH3, ACKR3, YPEL5, CD44, HBP1, GRN, KYNU, RIN2, PCMTD2

Decreased expression (44):
- ACLY (ATP citrate lyase)
- ATAD2 (ATPase family AAA domain containing 2)
- CCNE2 (cyclin E2)
- CDC25A (cell division cycle 25A)
- CDC45 (cell division cycle 45)
- CDC6 (cell division cycle 6)
- CENPN (centromere protein N)
- COTL1 (coactosin like F-actin binding protein 1)
- CXCL8 (C-X-C motif chemokine ligand 8)
- CYP1B1 (cytochrome P450 family 1 subfamily B member 1)
- DEF8 (differentially expressed in FDCP 8 homolog)
- DHCR7 (7-dehydrocholesterol reductase)
- DNM1L (dynamin 1L)
- EBP (EBP cholestenol delta-isomerase)
- ENO1 (enolase 1)
- FABP4 (fatty acid binding protein 4)
- FEN1 (flap structure-specific endonuclease 1)
- FKBP14 (FKBP prolyl isomerase 14)
- GALE (UDP-galactose-4-epimerase)
- GAS2L1 (growth arrest specific 2 like 1)
- GINS2 (GINS complex subunit 2)
- HSPA8 (heat shock protein family A (Hsp70) member 8)
- ICMT (isoprenylcysteine carboxyl methyltransferase)
- MALL (mal, T cell differentiation protein like)
- MCM10 (minichromosome maintenance 10 replication initiation factor)
- MGP (matrix Gla protein)
- MUC4 (mucin 4, cell surface associated)
- MUC5B (mucin 5B, oligomeric mucus/gel-forming)
- MYBL2 (MYB proto-oncogene like 2)
- NQO1 (NAD(P)H quinone dehydrogenase 1)
- ODC1 (ornithine decarboxylase 1)
- PGC (progastricsin)
- PHGDH (phosphoglycerate dehydrogenase)
- PPIF (peptidylprolyl isomerase F)
- RFC2 (replication factor C subunit 2)
- RFC5 (replication factor C subunit 5)
- RRM2 (ribonucleotide reductase regulatory subunit M2)
- SHCBP1 (SHC binding and spindle associated 1)
- SLPI (secretory leukocyte peptidase inhibitor)
- STK17A (serine/threonine kinase 17a)
- TK1 (thymidine kinase 1)
- TMPO (thymopoietin)
- TUBB6 (tubulin beta 6 class V)
- TUBG1 (tubulin gamma 1)
